CPC017 A549 24H-sb 225002-10.0
Homo sapiens, Enrichr library LINCS L1000 Chem Pert

Set type: genes differentially expressed after treatment with a drug or compound
Resource: https://clue.io/

Up-regulated or higher (62):
CYP51A1 OXCT1 ASMTL KLF3-AS1 B4GALT7 ZNF839 LAMB4 CTBS ELF5 EPOR CAT ALDH9A1 SYK INKA2 CDK17 ZNF443 ACAA2 CASP1 AP1M2 HLA-B ADAM17 RAE1 BMP10 BAIAP2 CD9
EPB41L1 ZNF287 ZNRF4 ABI2 TCERG1 HTR5A TMT1A RREB1 HEBP1 ZRSR2 AAGAB BBS4 NPPB COPZ1 ZNHIT1 ZNF93 BAHCC1 CCHCR1 ZPBP ASCL2 HLA-DRB6 SH3BP5 BCLAF1 HROB CEP104
DDX3Y RPN1 AKR1B1 SLC26A1 HLTF CCNH ARHGAP26 HLF CIRBP OPRM1 DFFA CCND3

Down-regulated or lower (114):
- ABHD2 (abhydrolase domain containing 2, acylglycerol lipase)
- ACTB (actin beta)
- ADAMTS7 (ADAM metallopeptidase with thrombospondin type 1 motif 7)
- ADCK2 (aarF domain containing kinase 2)
- AKTIP (AKT interacting protein)
- ALDH3B1 (aldehyde dehydrogenase 3 family member B1)
- AMDHD2 (amidohydrolase domain containing 2)
- ANK2 (ankyrin 2)
- ANKRD12 (ankyrin repeat domain 12)
- ARHGAP33 (Rho GTPase activating protein 33)
- ARTN (artemin)
- ASCL1 (achaete-scute family bHLH transcription factor 1)
- ATF4 (activating transcription factor 4)
- ATP2A3 (ATPase sarcoplasmic/endoplasmic reticulum Ca2+ transporting 3)
- B3GALT1 (beta-1,3-galactosyltransferase 1)
- B4GALT7 (beta-1,4-galactosyltransferase 7)
- BLK (BLK proto-oncogene, Src family tyrosine kinase)
- BPHL (biphenyl hydrolase like)
- C6orf62 (chromosome 6 open reading frame 62)
- CALCRL (calcitonin receptor like receptor)
- CALU (calumenin)
- CALY (calcyon neuron specific vesicular protein)
- CAPRIN1 (cell cycle associated protein 1)
- CARD10 (caspase recruitment domain family member 10)
- CASKIN2 (CASK interacting protein 2)
- CD40 (CD40 molecule)
- CD81 (CD81 molecule)
- CEP68 (centrosomal protein 68)
- CES3 (carboxylesterase 3)
- CHN2 (chimerin 2)
- CLN3 (CLN3 lysosomal/endosomal transmembrane protein, battenin)
- CLU (clusterin)
- COPS7B (COP9 signalosome subunit 7B)
- COPS8 (COP9 signalosome subunit 8)
- CORO1A (coronin 1A)
- CSGALNACT2 (chondroitin sulfate N-acetylgalactosaminyltransferase 2)
- DHX9 (DExH-box helicase 9)
- DICER1 (dicer 1, ribonuclease III)
- DPF2 (double PHD fingers 2)
- DUSP3 (dual specificity phosphatase 3)
- DYNC1LI2 (dynein cytoplasmic 1 light intermediate chain 2)
- ENSA (endosulfine alpha)
- EP300 (EP300 lysine acetyltransferase)
- EPS8 (EGFR pathway substrate 8, signaling adaptor)
- ERGIC3 (ERGIC and golgi 3)
- ESYT1 (extended synaptotagmin 1)
- ETAA1 (ETAA1 activator of ATR kinase)
- ETF1 (eukaryotic translation termination factor 1)
- FERMT2 (FERM domain containing kindlin 2)
- FLJ42627 (uncharacterized LOC645644)
- FOLH1 (folate hydrolase 1)
- GABRA4 (gamma-aminobutyric acid type A receptor subunit alpha4)
- GAR1 (GAR1 ribonucleoprotein)
- GFAP (glial fibrillary acidic protein)
- GJD2 (gap junction protein delta 2)
- GM2A (ganglioside GM2 activator)
- GNG5 (G protein subunit gamma 5)
- HAX1 (HCLS1 associated protein X-1)
- HBB (hemoglobin subunit beta)
- HLA-DQB1 (major histocompatibility complex, class II, DQ beta 1)
- HSPH1 (heat shock protein family H (Hsp110) member 1)
- HUNK (hormonally up-regulated Neu-associated kinase)
- HUS1 (HUS1 checkpoint clamp component)
- IGFBP1 (insulin like growth factor binding protein 1)
- IGHA1 (immunoglobulin heavy constant alpha 1)
- IGHM (immunoglobulin heavy constant mu)
- IL22RA1 (interleukin 22 receptor subunit alpha 1)
- IPO7 (importin 7)
- IQGAP1 (IQ motif containing GTPase activating protein 1)
- ITGA2 (integrin subunit alpha 2)
- ITGB3 (integrin subunit beta 3)
- JMJD7 (jumonji domain containing 7)
- KIAA0894
- KIR3DX1 (killer cell immunoglobulin like receptor, three Ig domains X1 (pseudogene))
- KLK13 (kallikrein related peptidase 13)
- KRT14 (keratin 14)
- LSR (lipolysis stimulated lipoprotein receptor)
- MAP2K4 (mitogen-activated protein kinase kinase 4)
- MBNL2 (muscleblind like splicing regulator 2)
- MELK (maternal embryonic leucine zipper kinase)
- MEST (mesoderm specific transcript)
- MFNG (MFNG O-fucosylpeptide 3-beta-N-acetylglucosaminyltransferase)
- MIA2 (MIA SH3 domain ER export factor 2)
- MTCL1 (microtubule crosslinking factor 1)
- MYL9 (myosin light chain 9)
- NNT (nicotinamide nucleotide transhydrogenase)
- NPBWR2 (neuropeptides B and W receptor 2)
- NR2F6 (nuclear receptor subfamily 2 group F member 6)
- NR4A3 (nuclear receptor subfamily 4 group A member 3)
- NRP1 (neuropilin 1)
- NTRK2 (neurotrophic receptor tyrosine kinase 2)
- PGGHG (protein-glucosylgalactosylhydroxylysine glucosidase)
- PLS1 (plastin 1)
- PMP22 (peripheral myelin protein 22)
- PMPCA (peptidase, mitochondrial processing subunit alpha)
- PNLIPRP2 (pancreatic lipase related protein 2 (gene/pseudogene))
- PPP6R1 (protein phosphatase 6 regulatory subunit 1)
- PRG4 (proteoglycan 4)
- PROS1 (protein S)
- PSMA7 (proteasome 20S subunit alpha 7)
- PSORS1C2 (psoriasis susceptibility 1 candidate 2)
- RARB (retinoic acid receptor beta)
- RENBP (renin binding protein)
- RETREG2 (reticulophagy regulator family member 2)
- SFN (stratifin)
- SKP1 (S-phase kinase associated protein 1)
- ST3GAL6 (ST3 beta-galactoside alpha-2,3-sialyltransferase 6)
- SYPL1 (synaptophysin like 1)
- TCF12 (transcription factor 12)
- TM9SF3 (transmembrane 9 superfamily member 3)
- USP14 (ubiquitin specific peptidase 14)
- USP6NL (USP6 N-terminal like)
- ZNF132 (zinc finger protein 132)
- ZNF586 (zinc finger protein 586)
